Organism: Homo sapiens
Source: Enrichr library L1000 Kinase and GPCR Perturbations
Set type: genes differentially expressed after knockdown, knockout, mutation or overexpression of the named gene
Resource: https://clue.io/

Up-regulated or higher (300):
RNF31 PRRG2 MYF5 OPRD1 GNAT1 SLC9A2 ZFPL1 HTATSF1 NUDT9 KLF17P1 NKX2-5 KRT36 RNLS NR6A1 NGB PDE6A SSH3 CHRNA10 FSCN2 PAK1 KMO LOC100507284 RXFP3 TNR FN3K
SH3BP2 LIPA ADAM3A ADRA1D WASHC5 SUGP1 TTC39A FCGR1A ZNF79 NEURL1 N4BP2L2-IT2 SLC67A2 B3GNT4 CACNA1I CHRNA4 CCDC134 STEEP1 PFKFB4 DYRK1B UCP3 CFAP410 RNFT1 ABCC5 SYT12 ELOA2
SLC52A1 NPY2R ERBB3 COL19A1 KLHL35 OTOF NPEPL1 ADAMTS13 BCL2 LOC100129648 BOK DEDD KRT19P2 SIGLEC8 TLX2 GSC2 TTC22 GNPDA1 NOS1 NEU2 PIN1P1 GON4L SIRT4 SDHB ARSD
KIAA1654 CACNB1 CDK2 TCTN1 PSMD10 DCAF13 RNF32 CTSD CLDN9 HRH2 HTR7 SAA3P TP53TG5 DTNB KCNQ3 OPRL1 NEUROG3 IGHA1 BAIAP2 FCAR PRKACG LOC100131532 NPC1 OR7C1 DCAF8
H2AC4 SPATA31F2P CRACDL IFIH1 PPIL6 FBXO24 PCDHA10 BEST1 KCNC2 GPD2 THTPA RBMXL2 DHX58 HTR1E RPA4 BAIAP2L2 H4C8 IQCE GJA8 ZNF550 CRYGC HS3ST3B1 OR1A2 RNASEL KRT3
ADGRF1 SOX1 SLC39A1 KSR1 ACHE MAGEL2 LOC100131825 MTHFR MCOLN1 NTN3 LOC399904 SZT2 TACR1 USP19 HTR1A FOXD2 SMIM14 DNTTIP2 TET3 MLN MON2 CARD14 SEMA3D ZNF224 KLHL12
CRYBG2 C13ORF41 ZSWIM1 ZFTRAF1 MYF6 SBF1 YIPF2 ULK1 LMBR1L TRPC2 H2BC11 TUBB7P MAPK8IP2 SLC8A1 ZDHHC24 PAPOLG TRGV5 KCNA10 MYL10 PDE3A POMT2 CMKLR1 PDIA2 AVPR2 GRK1
FFAR3 LLPH ST3GAL2 MOCS3 ZNF549 OR3A2 TMEM238L XRCC1 CPLX2 SP1 TUBA8 HDLBP HABP4 MKRN3 ZBTB7B SLC9A3 TNK1 AANAT COQ8B NCR2 CAPN11 RIMS1 CCS XYLB DHRS12
CROCCP3 TRAFD1 CACNA1E H4C7 FOXD3 PADI4 ACVR2A TRIM46 TRBC2 POU3F3 SCAND2P SPAG11A CT62 HNF1A CPT1A NCOR2 KCNQ4 DCAF4 HPS1 MAP1A AAMDC C14ORF56 TUBBP5 CDKN2D DGCR6L
ZNF646 CACFD1 GCK TNXB ZFR2 LILRA1 MKRN7P PAPPA MIR622 SPATA31C2 OR1F2P HMGA2 LHX1 CATSPERG PLEKHG6 PHYHIP H2BC21 TP53AIP1 ABCC6 ACTL7B HOXD9 VRTN ETV3 PLA2G2E LOC100287483
FLJ20712 CRYBB3 ABO ANKLE2 TEX11 ADRB3 ADAM20 KDM5B DNM1 OPA3 P2RX3 HSPA4 SEMA4G CLCN1 BCL2L10 C5AR2 AGL ARFGEF2 JAK3 PRLR SSTR5 TBX1 SPIN2A MAB21L4 H4C2
PDX1 PLOD3 FUT7 ERC1 POLG CEBPE MGAT3 PPP4R4 FES ASMT BRD7P3 KLHDC2 PCYT1A PDZD7 USP22 NPVF OBSCN ZNF221 TLE6 WNT8B MSI1 HNF4A CABP2 ZER1 SMUG1

Down-regulated or lower (300):
ACTB, ACTR8, ADAM5, ADAMTS20, ADCY10, ADGB, AIMP1, AKIRIN2-AS1, AMELY, ANKRD26, ANKS1B, AP4S1, ARHGAP1, ARHGEF26, ARMC8, ART1, ATG10, ATOH1, ATXN3, AURKA, AZGP1P1, B3GALT1, BAZ1B, BNIP1, BRCA1,
BTD, BTG4, BUD31, C16orf95, C1orf35, CACTIN, CCDC144A, CCDC70, CCND3, CCR4, CCT8, CD40LG, CDC5L, CDCA8, CDK7, CEND1, CENPA, CENPM, CENPQ, CEP104, CEP152, CERNA1, CFAP70, CFAP74, CHAF1B,
CHRNB3, CHRNB4, CHST3, CLASP2, CLSTN1, CNGB3, COLQ, CPSF4, CST8, CTCF, CTDSPL, CYLC1, CYP19A1, CYP3A4, DLGAP2, DNAH6, DRD3, DUS2, DYRK1A, E2F1, ECE2, EEF1A1, EEF1E1, EFCAB11, EIF5,
EIPR1, ENOPH1, ERCC6L, ERCC8, EXOG, EXOSC2, FAM135A, FAM20B, FAM224A, FAM66D, FARS2, FEV, FLJ21369, FSHR, FZD8, G6PC2, GAN, GAPDH, GINS3, GNA11, GNG13, GP6, GRM7, GTF2E2, GTPBP3,
HAUS5, HECW1, HERC3, HNRNPA3P1, HNRNPD, HNRNPDL, HPCAL4, HRH4, HTR1B, HTR5A, IFNA16, IFNA4, IFNA5, IKBKG, IL1RAPL2, IL5RA, INCENP, IQCH, IRGC, IRS4, IST1, JPT2, JUN, KIAA0087, KIAA0408,
KIF2C, KIR3DL1, KLF12, KLHDC10, KLHL4, KNL1, KRT35, KRT38, KRTAP2-4, KRTAP9-9, LHPP, LINC00574, LOC100130331, LOC100131298, LRAT, LRP2BP, LRRC37BP1, MAGEB4, MAGEC1, MAK16, MAPK8, MATR3, MCF2L2, MCM3AP, MED27,
MKRN2, MORC1, MRPS2, MTMR7, NMBR, NMT2, NPPC, NRG2, NSD1, NTAQ1, NUBP1, NUP205, NUP54, OGG1, ONECUT1, OPRM1, OR10C1, OR10H3, OR1A1, OR52A1, OR5I1, PACRG, PCDHB1, PCDHGB6, PCNX2,
PDE12, PHACTR4, PHLPP1, PKMYT1, PLK4, PMCHL1, POLR1E, POLR2C, PPARA, PPEF2, PPFIA2, PPP2R5A, PREX2, PRKCA, PRKN, PSMC3IP, PTPN1, PURG, PYHIN1, QRICH1, RAD51D, RAD54L2, RARS2, RASGRF1, RGS10,
RHO, RIMS2, RNF122, RNF8, RNH1, RNPS1, RPE65, RPL13A, RPL18, RPL19, RPL23A, RPL24, RPL27, RPL30, RPL32, RPL37, RPL41, RPL7, RPL7A, RPLP0, RPS10, RPS12, RPS13, RPS15, RPS15A,
RPS18, RPS2, RPS20, RPS23, RPS24, RPS27, RPS29, RPS3A, RPS4X, RPS6, RPS6KA6, RPSA, RRP8, S100A6, SAFB2, SCN11A, SEPTIN4, SF3B3, SLC25A30, SLC35F2, SLC5A7, SLCO1A2, SMAD5-AS1, SMNDC1, SNX29P2,
SOX2, SP2, SPAM1, SPO11, SPRYD7, SRRM1, ST8SIA2, STAMBP, STAMBPL1, STMN3, STXBP2, SUV39H2, SUZ12, TAF6, TAS2R4, TAS2R7, TAS2R8, TBL1Y, TBPL1, TELO2, TEX13A, TEX41, TFIP11, THOP1, TIMM8A,
TJAP1, TLL2, TMEM109, TOP3A, TRADD, TRAIP, TRPC3, U2AF2, UMPS, URB1, USH2A, USP1, VN1R1, VSX1, WDR48, WDR59, WRN, ZCCHC4, ZNF214, ZNF253, ZNF287, ZNF355P, ZNF442, ZNF480, ZNF674

Gene list: NEK4 knockdown 96h HT29
